Organism: Homo sapiens
Source: Enrichr library Diabetes Perturbations GEO 2022
Set type: genes differentially expressed in disease samples or models against controls
Resource: https://appyters.maayanlab.cloud/#/Gene_Expression_T2D_Signatures

Up-regulated or higher (128):
- MUC4 (mucin 4, cell surface associated)
- COL10A1 (collagen type X alpha 1 chain)
- CFHR1 (complement factor H related 1)
- RS1 (retinoschisin 1)
- B3GALT2 (beta-1,3-galactosyltransferase 2)
- AK9 (adenylate kinase 9)
- FOSB (FosB proto-oncogene, AP-1 transcription factor subunit)
- UGT1A1 (UDP glucuronosyltransferase family 1 member A1)
- PADI1 (peptidyl arginine deiminase 1)
- CD3D (CD3 delta subunit of T-cell receptor complex)
- RPGRIP1 (RPGR interacting protein 1)
- RAG2 (recombination activating 2)
- OCA2 (OCA2 melanosomal transmembrane protein)
- DSG3 (desmoglein 3)
- KPNA2 (karyopherin subunit alpha 2)
- TMEM38B (transmembrane protein 38B)
- ACRV1 (acrosomal vesicle protein 1)
- RPS2 (ribosomal protein S2)
- JCHAIN (joining chain of multimeric IgA and IgM)
- DDI1 (DDI proteasomal shuttling factor 1)
- FOS (Fos proto-oncogene, AP-1 transcription factor subunit)
- FXYD4 (FXYD domain containing ion transport regulator 4)
- NKX3-1 (NK3 homeobox 1)
- LRRTM2 (leucine rich repeat transmembrane neuronal 2)
- SPATS1 (spermatogenesis associated serine rich 1)
- SCGB3A1 (secretoglobin family 3A member 1)
- HAS1 (hyaluronan synthase 1)
- MMP12 (matrix metallopeptidase 12)
- MSH4 (mutS homolog 4)
- FAM151A (family with sequence similarity 151 member A)
- KCNK18 (potassium two pore domain channel subfamily K member 18)
- GLP1R (glucagon like peptide 1 receptor)
- ATP6V1G3 (ATPase H+ transporting V1 subunit G3)
- SLC25A34 (solute carrier family 25 member 34)
- GUCY2C (guanylate cyclase 2C)
- AKAP14 (A-kinase anchoring protein 14)
- GPR82 (G protein-coupled receptor 82)
- ABCA12 (ATP binding cassette subfamily A member 12)
- CEACAM19 (CEA cell adhesion molecule 19)
- LMNTD1 (lamin tail domain containing 1)
- VWA5B1 (von Willebrand factor A domain containing 5B1)
- CXCL11 (C-X-C motif chemokine ligand 11)
- SERPINA6 (serpin family A member 6)
- KRTAP4-16 (keratin associated protein 4-16)
- CNTNAP4 (contactin associated protein family member 4)
- IFNK (interferon kappa)
- HMGCS2 (3-hydroxy-3-methylglutaryl-CoA synthase 2)
- SERPINB12 (serpin family B member 12)
- SLC10A1 (solute carrier family 10 member 1)
- PROP1 (PROP paired-like homeobox 1)
- SLC14A2 (solute carrier family 14 member 2)
- RTBDN (retbindin)
- KCTD4 (potassium channel tetramerization domain containing 4)
- TRIML1 (tripartite motif family like 1)
- TMPRSS13 (transmembrane serine protease 13)
- IQCH (IQ motif containing H)
- TBX15 (T-box transcription factor 15)
- HSD3B2 (hydroxy-delta-5-steroid dehydrogenase, 3 beta- and steroid delta-isomerase 2)
- PIWIL1 (piwi like RNA-mediated gene silencing 1)
- LRRC4 (leucine rich repeat containing 4)
- ALOX5 (arachidonate 5-lipoxygenase)
- CACNA2D4 (calcium voltage-gated channel auxiliary subunit alpha2delta 4)
- PABPN1L (PABPN1 like, cytoplasmic)
- IGFALS (insulin like growth factor binding protein acid labile subunit)
- CABP4 (calcium binding protein 4)
- PCLO (piccolo presynaptic cytomatrix protein)
- FCRL5 (Fc receptor like 5)
- GSG1L (GSG1 like)
- TGM4 (transglutaminase 4)
- CRYBA1 (crystallin beta A1)
- HHIPL2 (HHIP like 2)
- PRM2 (protamine 2)
- VSX2 (visual system homeobox 2)
- GCM1 (GCM transcription factor 1)
- POU5F2 (POU domain class 5, transcription factor 2)
- ACER1 (alkaline ceramidase 1)
- LRIT2 (leucine rich repeat, Ig-like and transmembrane domains 2)
- ALDH1B1 (aldehyde dehydrogenase 1 family member B1)
- SLC13A1 (solute carrier family 13 member 1)
- CPA6 (carboxypeptidase A6)
- OCSTAMP (osteoclast stimulatory transmembrane protein)
- IL5RA (interleukin 5 receptor subunit alpha)
- FANCD2OS (FANCD2 opposite strand)
- RNF222 (ring finger protein 222)
- YY2 (YY2 transcription factor)
- DMBX1 (diencephalon/mesencephalon homeobox 1)
- XKR9 (XK related 9)
- RPL3 (ribosomal protein L3)
- LEFTY1 (left-right determination factor 1)
- MYBPH (myosin binding protein H)
- OPN1SW (opsin 1, short wave sensitive)
- HRH1 (histamine receptor H1)
- SLC16A5 (solute carrier family 16 member 5)
- GFY (golgi associated olfactory signaling regulator)
- RBM44 (RNA binding motif protein 44)
- PAX3 (paired box 3)
- GPR151 (G protein-coupled receptor 151)
- CAPN11 (calpain 11)
- IL20RB (interleukin 20 receptor subunit beta)
- KRT25 (keratin 25)
- GCNT7 (glucosaminyl (N-acetyl) transferase family member 7)
- OAZ3 (ornithine decarboxylase antizyme 3)
- SLC6A18 (solute carrier family 6 member 18)
- PCDHB1 (protocadherin beta 1)
- C6 (complement C6)
- DNAJB7 (DnaJ heat shock protein family (Hsp40) member B7)
- MMP20 (matrix metallopeptidase 20)
- ART4 (ADP-ribosyltransferase 4 (inactive) (Dombrock blood group))
- CR2 (complement C3d receptor 2)
- MUC3A (mucin 3A, cell surface associated)
- MAP6D1 (MAP6 domain containing 1)
- TKTL1 (transketolase like 1)
- GJD4 (gap junction protein delta 4)
- TMPRSS11B (transmembrane serine protease 11B)
- PRSS48 (serine protease 48)
- IVL (involucrin)
- MYOC (myocilin)
- MUC6 (mucin 6, oligomeric mucus/gel-forming (gene/pseudogene))
- ZP2 (zona pellucida glycoprotein 2)
- GRM5 (glutamate metabotropic receptor 5)
- KRTAP10-4 (keratin associated protein 10-4)
- ITGAD (integrin subunit alpha D)
- OMG (oligodendrocyte myelin glycoprotein)
- TMPRSS11A (transmembrane serine protease 11A)
- SYCP1 (synaptonemal complex protein 1)
- LARS2 (leucyl-tRNA synthetase 2, mitochondrial)
- TIGIT (T cell immunoreceptor with Ig and ITIM domains)
- DNAH14 (dynein axonemal heavy chain 14)

Down-regulated or lower (163):
CHRM4 C8B DBH UROC1 F12 COLEC11 SLC27A5 TIMD4 PODNL1 ELANE HGD LILRA5 AVP ASPDH HEMGN FMR1NB C3 WNT10A IL23R GDF1 FOXB2 GIMD1 CLEC3B FGG BBOX1
SUSD5 MANSC4 PLBD1 GLP2R DDX3Y SLC25A21 SST F11 TNFSF11 CLRN3 HOXC8 PVRIG SHBG NXPE2 LTA CBLN1 CLEC4G KNG1 HOXC6 SLAMF8 AFP HAAO MCHR1 SLC36A2 COLEC10
TNN PZP HMX2 TIPE3 MCOLN2 CBLN4 LTB CYP1B1 GHSR TFR2 FABP1 GPR83 ALDOB AHSG SLC30A10 RERGL GABRG2 CACNG3 CACNA2D3 DSC3 BRS3 IGFN1 ITIH1 CCNB1IP1 GDF2
GALNT13 CHST13 CD5L FGA AADAC FETUB FOXA1 PLA2G12B UTY IL17C MMP9 STRA6 GTF2A1L MARCO DNASE2B KCNV2 ASB2 PNMA3 TRPA1 MC4R TDRD6 MPO IGFBP1 GFI1B APOB
RARRES1 SLC13A2 SLC27A2 SLC6A2 CD19 MMP7 ITLN1 HSD3B1 MAB21L2 ACTG2 ASGR1 CEBPE PDZK1 TPSAB1 BCAT1 GYS2 AMN RFX8 CNN1 DAPL1 ITIH3 NTS GREM2 CPS1 OTC
CXCL10 TAC1 DRD3 LYPD2 HPX CD7 APOC2 NODAL DIRAS1 LHX2 SPP2 HAND1 EEF1A2 ACOX2 CXCL1 CDH26 CORT VGF ALB TMIGD1 HPD BMP10 RHAG GPBAR1 MYH11
CPB2 PLG APOH SPIB AADAT CYTL1 PAX5 REG3G KCNA3 SGCG ITIH4 APOA1 HSD17B2

Set: GSE144953 Neurog3 RARdnfl Fl Mm Pancreas
Study: GSE144953
